# Glasdegib_NCI-H460

Organism: Homo sapiens
Source: Harmonizome dataset Tahoe Therapeutics Tahoe 100M Perturbation Atlas
Set type: drug perturbation
Association: gene-drug perturbation associations by differential expression of gene following drug perturbation
Measurement: gene expression by RNA-seq

Glasdegib perturbation in NCI-H460 cell line (Tahoe Therapeutics)

Increased expression (100):
GBE1, NAMPT, ESYT2, EFNA5, HSP90AB1, MYOF, TNFAIP3, FAM13A, PCBP3, SLC2A3, PSD3, DNER, PDE10A, PYGL, SET, OGA, LIMCH1, PRELID2, DGKD, AGAP1, KMT2E, MGAT5, FLNB, HSP90AA1, LUC7L3,
PDE4D, RAD51B, PJA2, AGFG1, HNRNPA1, EIF3A, MSN, SUCO, ZFC3H1, HNRNPU, GIGYF2, PDGFA, DNAJC5, ERRFI1, USP34, ABL1, TPM3, POFUT4, EPB41L3, ADARB1, MATR3, ANO6, KTN1, KMT2C, NBEAL1,
YEATS2, NALF1, DDIT4, BZW1, BNIP3L, HNRNPA2B1, IMMP2L, GRB10, AKAP12, EIF4B, USP9X, CHD1L, INSIG2, AUTS2, GRAMD1B, PRRC2C, ZNF638, PGK1, CAMTA1, NFE2L1, TOP2A, PDPK1, MLKL, CACNA2D3, HIVEP2,
PRKD3, ANKRD36, PPFIBP1, HSPD1, TNIP1, CTBP2, SLC2A13, MCL1, OGT, WARS1, TAF15, SEPTIN10, ZC3H11A, NCOR2, ZNF292, CEP350, RPS12, MYL6, RERE, NGLY1, FAM219A, DIAPH1, DYNC2I1, CDH13, NRCAM

Decreased expression (100):
GAPDH, HSPA5, CD55, GDA, FTL, HSP90B1, TXNRD1, TMSB10, FN1, PDLIM5, TPT1, ABL2, COL5A2, SLC7A11, CANX, SPOCK1, CYP1B1, SRGAP1, ZEB2, RPS24, CDH11, RPL35A, PM20D1, NEK7, COL8A1,
VCL, RPLP1, NT5C2, RPL12, TFPI2, TFPI, PLCB1, TM4SF1, RPLP0, PABPC1, JMJD1C, FTH1, KYNU, PTMA, S100A10, VDAC1, RTN1, DOCK4, MDM2, ZSWIM6, RTN4, SMYD3, ACTG1, B2M, ELL2,
UBC, SLC7A2, CTSC, NTN4, RPS23, RPL19, LOC112694756, RPL34, RPS19, DCBLD2, SLC38A2, CALR, BASP1, PLEKHA5, GNAS, EIF1, ENAH, PDIA4, PALLD, EPHA4, DOCK5, VIM, MAP1B, RAB7A, TSC22D2,
PHLDB2, HLA-B, POLR2A, RPS4X, ARIH1, RPL13A, PRRC2B, DST, CCL5, ATAD1, YBX3, ANTXR1, ARF1, TKT, RPS16, CXCL8, SRGN, RPL32, BSG, ATP2B1, NABP1, NF1, TNPO1, MT2A, RHEB
